Organism: Homo sapiens
Source: Harmonizome dataset Carcinogenome Chemical Perturbation Carcinogenicity Signatures
Set type: small molecule perturbation
Association: gene-small molecule perturbation associations by differential expression of gene following small molecule perturbation
Measurement: gene expression by L1000 assay

Increased expression (569):
COMP, PPP1R13B, TOPBP1, UGDH, TRAPPC6A, NUDT9, TENT4A, CARMIL1, SLC5A6, RAB21, DUSP11, ZBTB35, GRB7, CPSF4, R3HCC1L, BUB1B, ARL4C, PTK2B, FOS, SLC12A1, HYOU1, ID2, MKNK1, DIPK1A, ACTL8,
SYNDIG1, E4F1, ZNF79, SCAI, KIT, GRIN2A, IPO13, RALA, CYP7B1, UBE2L6, ELAC1, TCF7L1, SLC35A1, CIAO3, DGKQ, EHMT1, SH3TC1, SCN2A, KCNJ1, GSDMB, CAMK1D, GPR85, NCS1, UNC13A, CHRNA6,
KANSL3, KITLG, COL6A1, CHAC1, PPP4R4, EGF, ANKRD40CL, CNOT3, CA4, ICAM5, AURKB, CA7, GOLT1B, SPRED2, KMT2D, HEMK2, PYY, IREB2, TFDP3, MOB3B, COL19A1, GSE1, PTMS, ETV3, ADGRB2,
GRK5, BAX, FOXH1, P2RY6, IMPG2, SYN3, ZNF804A, ZNF132, DSCC1, TFDP2, UVRAG, NPHS2, RAPGEF1, THUMPD2, TEDC2, CPAMD8, ANKRD49, PKDREJ, CACNG3, KIAA1549L, NOL3, ANTKMT, TEX13A, PLAAT2, NOL10,
DAND5, AKAP5, MMP2, TUBAL3, ZFP2, PARM1, ZNF415, THBS3, TRIM13, IFT140, SLC38A2, ARL15, TAF1C, WDR91, PIK3CA, MAPK10, USP27X, SH3GL3, PKP2, PEX13, CTSD, HS6ST1, GPR22, CADM1, CAMK4,
SLC29A3, GHR, TKFC, TERT, ZNF480, AP4E1, STRN, POLM, EPB41L4A, HTRA1, ATG10, EFEMP1, PEX5, DYNC2I1, RFNG, MRPS11, CDH12, ZNF550, CYP17A1, EMX1, ZKSCAN8, LUM, TFRC, LOC102724652, TCF21,
ZNG1A, NTRK1, PREX2, ZBTB44, CHURC1-FNTB, SLC16A10, SLC9A2, TIMM22, NTF3, TLN2, ANKRD6, HTR3B, FERRY3, ZNF8, LYRM1, PSG7, ZNF273, FEZF2, TAS2R3, SOCS4, MYL9, MTERF4, PMS2, RLBP1, UMOD,
CD200R1, CHST5, IFNAR1, TMEM259, SNX13, CCDC177, BICDL1, ZNF154, ARHGEF38, CLDN14, KLHL1, LIN7B, MRLN, PDYN, MATCAP2, NEMP1, STARD5, FGFR4, PRICKLE3, MARK2, PAPSS2, MCPH1, SHC1, CCRL2, MGAM2,
CRX, SSTR4, IGFBP5, KMO, DOC2B, NEUROD1, PYDC1, ZNF780A, NEK11, SRD5A1, ZFYVE26, VPS26C, SOX2, PTPRU, PLEKHH3, FGF23, AK8, NOTCH1, MC3R, GNA15, MOCS1, PRSS12, IL7, THAP9, MS4A12,
TNFRSF17, BET1L, ADORA2A, DDX11, GPATCH2L, SPRYD7, SSTR2, PAFAH2, FRMPD4, ZNF208, CDK3, ZNF350, DOC2A, CNKSR2, ZBTB48, KCNA1, H2BC6, ST8SIA3, DNMT3A, TBC1D22B, DGKB, MOBP, TXNL4B, LBX1, UTF1,
KCND1, H2BC12, PEG10, ENTREP2, KCTD20, PLPPR1, MEST, KHDRBS2, BMP10, ARHGAP32, LARP7, MMP13, ZFPM2, CATSPERG, PRKG1, FCHO1, PPP1R2C, LINS1, ZNF665, SMUG1, PDE6H, FN3K, RAPGEF3, ERO1B, RASA3,
FFAR3, JADE3, DDN, RPUSD2, PTPN14, ZG16, ATRNL1, EPHA3, LOXL1, SLC4A5, PTPN7, IL13RA1, ANKS1B, BRWD1, LOC128966601, BCO1, GNAT2, NUDT6, EPB41L5, ZNF155, HRK, TRHDE, KIAA0408, EVI2A, ZNF257,
TMEM39A, NFYB, ARHGAP22, NFKBIE, PRAMEF26, RNF17, ZNF343, ACE, THNSL1, UTS2, CLIC2, GRTP1, DENND4A, SLC13A4, HCN4, THRB, ZNF682, TEX10, ZMYM6, GCG, LUZP4, RECK, HBE1, ARMCX4, GRIN2B,
OR2C1, DCAF4, PRODH, ANO2, SHOX, LPXN, NOX3, GJA9, KCNC4, AIPL1, MYO1A, SPIN2A, KATNBL1, OVOL1, MTAP, ANAPC2, GSTCD, OR1A2, GRM3, NR5A2, TRIM46, B3GALT2, BLNK, KCNK13, TSPAN2,
PACC1, SLC4A8, IL1R1, GRM7, PCDHGA3, ZC3H3, RTN2, ID3, PRDM9, SLC12A3, LGALS12, MSH2, UCP1, TOP3B, SLC52A1, LRRTM4, HSD11B2, KRT83, EMC10, ZNF253, CD1B, KLHL12, SOCS2, ZNF221, DNAJC28,
EDN2, BRSK2, INSL5, ACVRL1, ZNF839, GUCA2A, GSTM2, A4GNT, ADAMTS2, CLDN8, SCN8A, KALRN, DCUN1D4, RBMXL2, NPAP1, CLCA4, WDR25, TMEM70, ARHGDIA, MTNR1A, PRLR, MYCN, ZNF254, ZNF235, SLC17A7,
SLC34A1, HTR1E, TCP10L, OTOR, MMP23B, SLC2A5, CLEC4M, ZBTB3, CERS4, JUN, USH2A, STIMATE, LRRK1, GRK4, GUCY1A2, TPD52-MRPS28, OR3A1, ADRA1B, NCF2, FOXF2, CLCNKB, HES2, SUGCT, ZNF180, TAS2R10,
FAABTP, PITPNM3, AP1AR, TP53I11, SNAI1, AGRP, THPO, PYCR3, GCNT4, VAMP1, HACD3, PCDHGA10, CDC73, PDE12, TAF5L, H4C7, POLR3B, TIMP2, TRPC5, INSRR, GABRA5, CEACAM7, TOM1L2, H2AP, RAD51AP1,
GADD45A, MAGEB4, ARHGAP35, BCAM, SAMD4B, SIRT4, DOT1L, PLPPR4, HOXD12, IKBKE, SLCO5A1, CCT8L2, GOLGA6B, DAO, TDRD12, RFPL3, DUSP21, DENND1B, EXO5, KCNJ13, PRDM5, NDUFB5, CBL, LRRTM2, PSG4,
SPACA1, CDON, REG3A, VTCN1, ZNF322, FRMD1, PRKAR2B, ST8SIA2, GPR68, TREM2, PPP1R37, STXBP5L, APOB, NRL, ARHGAP8, SEL1L, IL25, KLK15, CYLC1, SSBP3, LINC02854, HPGDS, ASS1, MAU2, JCAD,
FAM135A, VGLL1, IFT54, ZNF814, LRRC19, EVL, C8G, PLEKHG6, SH2D3C, KPNA5, NDUFAF5, OPN1MW3, ZNF232, ZNF669, GJA5, FST, NFATC3, ADCYAP1, FAM13C, NPVF, PRCC, COPZ2, SUPV3L1, SYT13, PCDHGA11,
PDE7B, NDST3, CALCRL, CDH9, SYNPO, E2F8, GREM1, AJAP1, ZNF37A, PAK1IP1, MAB21L2, VENTX, CAMSAP2, PURG, ZNF701, CRLF2, ECM2, ATP2B3, FPR3, EML4, MRPS18C, SLC19A3, ADAM22, TBC1D15, ZNF225,
PDHA2, TRIM10, POU6F2, PMFBP1, LOC102723996, MMACHC, SLC24A4, DDC, POLRMT, FSCN2, NXPH3, CASS4, OMP, GPR32, TULP2, DENND5B, TEX15, PRMT8, BTK

Decreased expression (115):
RNF167, VDAC1, PCCB, CD81, BASP1, CBR3, TES, COTL1, PUF60, GRWD1, TSPAN3, CD320, LPGAT1, CSK, PCMT1, MRPS2, LRPAP1, EZH2, BLCAP, MYC, OXCT1, PSRC1, TUBA4A, TM9SF3, SKIC2,
CRTAP, CTSL, DRAP1, DDX42, LRP10, TSKU, TERF2IP, CLTC, UBE3C, LAGE3, STUB1, FBXO7, SUV39H1, PAFAH1B3, NT5DC2, SLC35B1, DYNLRB1, SLIT2, MAP4K4, ARHGAP19, FOSL1, MAPK13, CST3, FASTKD5, SUN2,
ZNF185, PCBD1, PFN1, CDC25B, LMTK1, CALCB, ARFIP2, FAM50A, MAP3K4, HSPA1A, ANO10, COG4, IBTK, BAG3, GMPPA, NUP43, DENR, GRIA2, EIF6, GLB1, PYCR1, CNDP2, AOAH, MGST2, TSC22D4,
SEMA4D, XPO6, PYGL, ADGRE5, ILK, TOP2B, AAR2, PUM1, SACS, PHLPP1, TRPC4AP, PGM1, PIGT, ST6GALNAC2, DYNC1H1, EGR3, IMPDH1, S100A11, PLEKHA4, RPN1, KEAP1, PNKP, CAB39, IMPDH2, P4HA2,
SARAF, CUEDC2, EPS8, GTF2E2, MAPKAPK3, CDK5R1, ECI2, KDM1A, FPGS, OXA1L, DUSP4, YTHDF2, RABGEF1, PPP2R3C, CMTM6

Gene set: CRCGN015_MCF10A.TP53.M_24H:O23
acetamide 35.0 um perturbation at 24 h in MCF10A.TP53.M (Carcinogenome)
